# CPC006 JHUEM2 6H-elesclomol-10.0

Organism: Homo sapiens
Source: Enrichr library LINCS L1000 Chem Pert
Set type: genes differentially expressed after treatment with a drug or compound
Resource: https://clue.io/

Up-regulated or higher (68):
TSEN2, HIGD1B, HIP1R, UBR7, ARF5, DOCK5, CCL25, KIF18B, ACO2, PGM1, HSPH1, PHGDH, SPACA9, PWP1, GOSR1, NBR1, ASRGL1, HAVCR1, MEIS3P1, FAXDC2, LOXL1, AASS, CUL4B, ARHGAP25, EBNA1BP2,
PKP3, TCF12, DHRS12, IGFBP1, DEFB1, HOMER2, BTF3P11, ITGA2, EN1, SUSD4, MEAK7, KHDRBS3, NRTN, CDK10, MAP2K2, AKAP8L, CAPN10, DBT, PTK2B, SPICE1, DICER1, CCL17, MISP, GABRA3, PRY,
HLA-C, MTMR7, ETF1, ANGPT2, HIGD2A, SLC27A3, DRAM1, ARFGAP1, TLCD3A, DAPK1, OTUB1, FSHB, XPO7, CTF1, SUB1, NCR3, ALOX5AP, DTNA

Down-regulated or lower (77):
- AAK1 (AP2 associated kinase 1)
- ABCA5 (ATP binding cassette subfamily A member 5)
- ABCA6 (ATP binding cassette subfamily A member 6)
- ABHD2 (abhydrolase domain containing 2, acylglycerol lipase)
- ABHD6 (abhydrolase domain containing 6, acylglycerol lipase)
- ABI2 (abl interactor 2)
- ADAMTS2 (ADAM metallopeptidase with thrombospondin type 1 motif 2)
- ALMS1 (ALMS1 centrosome and basal body associated protein)
- APMAP (adipocyte plasma membrane associated protein)
- ARF3 (ARF GTPase 3)
- ARHGAP26 (Rho GTPase activating protein 26)
- ATP6V1C1 (ATPase H+ transporting V1 subunit C1)
- BCAT1 (branched chain amino acid transaminase 1)
- BCL7A (BAF chromatin remodeling complex subunit BCL7A)
- BMP2K (BMP2 inducible kinase)
- BRSK2 (BR serine/threonine kinase 2)
- CALML4 (calmodulin like 4)
- CAPRIN2 (caprin family member 2)
- CASKIN2 (CASK interacting protein 2)
- CCNC (cyclin C)
- CD48 (CD48 molecule)
- CDC14B (cell division cycle 14B)
- CDC42 (cell division cycle 42)
- CDKN2D (cyclin dependent kinase inhibitor 2D)
- CELA2B (chymotrypsin like elastase 2B)
- CENPM (centromere protein M)
- CHCHD7 (coiled-coil-helix-coiled-coil-helix domain containing 7)
- CHML (CHM like Rab escort protein)
- CIB2 (calcium and integrin binding family member 2)
- CLSTN1 (calsyntenin 1)
- CSNK2A1 (casein kinase 2 alpha 1)
- DCTN5 (dynactin subunit 5)
- DDX19A (DEAD-box helicase 19A)
- DNTTIP2 (deoxynucleotidyltransferase terminal interacting protein 2)
- DPY19L2P2 (DPY19L2 pseudogene 2)
- EHMT1 (euchromatic histone lysine methyltransferase 1)
- EIF4B (eukaryotic translation initiation factor 4B)
- ELOC (elongin C)
- ENPP1 (ectonucleotide pyrophosphatase/phosphodiesterase 1)
- FPGS (folylpolyglutamate synthase)
- GFRA2 (GDNF family receptor alpha 2)
- GGCX (gamma-glutamyl carboxylase)
- GLRX (glutaredoxin)
- HLA-DRA (major histocompatibility complex, class II, DR alpha)
- IDUA (alpha-L-iduronidase)
- IL13RA1 (interleukin 13 receptor subunit alpha 1)
- ITIH4 (inter-alpha-trypsin inhibitor heavy chain 4)
- KEAP1 (kelch like ECH associated protein 1)
- KIR3DL1 (killer cell immunoglobulin like receptor, three Ig domains and long cytoplasmic tail 1)
- L1CAM (L1 cell adhesion molecule)
- MFNG (MFNG O-fucosylpeptide 3-beta-N-acetylglucosaminyltransferase)
- NPRL3 (NPR3 like, GATOR1 complex subunit)
- NR2E3 (nuclear receptor subfamily 2 group E member 3)
- NRF1 (nuclear respiratory factor 1)
- PGRMC1 (progesterone receptor membrane component 1)
- PVALB (parvalbumin)
- PVR (PVR cell adhesion molecule)
- SEC22B (SEC22 homolog B, vesicle trafficking protein)
- SEC61A2 (SEC61 translocon subunit alpha 2)
- SNTB2 (syntrophin beta 2)
- STUM (stum, mechanosensory transduction mediator homolog)
- STX1A (syntaxin 1A)
- TAF1D (TATA-box binding protein associated factor, RNA polymerase I subunit D)
- TBPL1 (TATA-box binding protein like 1)
- TGM1 (transglutaminase 1)
- TGM2 (transglutaminase 2)
- TIMM9 (translocase of inner mitochondrial membrane 9)
- TMEM230 (transmembrane protein 230)
- YRDC (yrdC N6-threonylcarbamoyltransferase domain containing)
- ZMYM2 (zinc finger MYM-type containing 2)
- ZNF862 (zinc finger protein 862)
- ZNF91 (zinc finger protein 91)
- ZNHIT2 (zinc finger HIT-type containing 2)
- ZNHIT6 (zinc finger HIT-type containing 6)
- ZSCAN12 (zinc finger and SCAN domain containing 12)
- ZSCAN18 (zinc finger and SCAN domain containing 18)
- ZSCAN2 (zinc finger and SCAN domain containing 2)
